Set: IFNA5
Species: Homo sapiens
Database: Harmonizome dataset LINCS L1000 CMAP CRISPR Knockout Consensus Signatures
Description: interferon, alpha 5.  (NCBI Entrez Gene Database, 3442)
Link: https://ncbi.nlm.nih.gov/gene/3442
Set type: gene perturbation
Association: gene-gene associations by differential expression of gene A following perturbation of gene B
Measurement: gene expression by L1000 assay

Increased expression (249):
MAP7 MMP9 TSPAN4 WDR7 TPSAB1 DEGS1 ZBTB18 TIMM22 LTBP2 DDAH1 AMIGO2 CTBP2 FTH1 COMP GREM1 PLXNB2 TSPO TOB1 DGKZ FST IL7R BGN KIAA0930 BASP1 PLA2G7
NNMT MMP1 VEGFA KRT14 BIK COL16A1 CXCL9 OLFM4 NID2 RANGAP1 VNN1 CHST2 ATG2A SKIC2 HIP1R TGFB1I1 SPON2 EML3 IPO13 PDLIM4 TXLNA SCGB1D2 TMEM158 INTS1 EHD2
TCIRG1 ISYNA1 SIK1 ATP2A3 JAG2 COL7A1 ABCC4 SDC4 CD9 PTP4A2 ABCA2 GUSB MAP3K5 PLXND1 BTG1 FGFR3 PIP5K1C ACSL1 PIEZO1 INHBA PFKM SLC4A2 REX1BD AEBP1 SLC29A1
PLCB3 ACADVL PPP3CA GTPBP1 JUP MICALL2 ZNF395 PLAAT3 RTN3 JCHAIN CYP1B1 DVL1 EMP3 GNA11 MTCL1 MICAL2 PFKL GNG11 GPX2 ARHGAP22 SNRNP70 MMP12 MYB TM4SF4 RAPSN
MIOS CCL19 VTCN1 MAPKBP1 BRD1 AGRN POU2AF1 TYMP FAM13A PRKCSH SAFB2 DOCK9 SCGB2A2 MLPH ZNF532 REG1A MPRIP MACROD1 TPM2 ITGA5 CAMTA2 LGALS4 NOTCH1 MOK STK26
PLEC ACO2 IDO1 KEAP1 PRG2 MAN2C1 NKX3-1 NTS TRIM29 SLC7A8 PTK2B HEPH SLC7A5 IQSEC1 LMNB2 LRFN4 ABCC1 FSCN1 PRPF4 TBCD TMEM63A ELAC2 SOX9 GCN1 SLC3A1
NOTCH2 SIDT2 NDUFV1 ALOX5 TARDBP TIMP1 DGS2 TBX3 CDK5RAP3 NDRG1 WDR13 SLCO4A1 KLK3 ANXA4 LUC7L3 LRCH4 MMP7 PRKCI HERC2 GPX4 GALNT10 RAB8A CCNF TNK2 EFHD2
MZB1 TGFB1 KRAS RAMP1 HMG20B HAUS3 REG1B SLC38A1 ENAH SIGLEC15 SMARCA4 LDOC1 SQSTM1 FXYD2 KRT17 ZMIZ2 RABEP2 THAP12 EVA1B GBE1 ADIRF STK25 GAS6 EFNB2 TUFT1
CRISPLD2 VCAM1 MYO6 DGCR8 ENG GGA1 SULF1 TARP HIC2 COL6A2 COL5A1 CA12 EHBP1L1 DLGAP4 BICC1 PDE4A SLC20A1 ARHGEF18 CBX6 PLD3 GADD45A DUSP7 SPATA20 MAZ MCM5
PTP4A3 QSOX1 GALC NFATC1 ICAM2 PLXNA1 COL6A3 TCF20 COPG1 MMP3 AP3D1 SPOCK1 ELN CRYM TNFRSF14 SAFB SBF1 SRC RND3 NOTCH3 CLCN7 LOXL2 USP48 TNNT1

Decreased expression (250):
GNAS, FABP4, ADH1B, ARID4A, BEX1, GPM6B, IFI27, FABP7, FABP5, COG7, GPC3, DEFB1, ME2, EXOC5, MGP, TNFSF10, IFI44L, GNA13, NPM1, PLP1, ARHGEF3, LGALS13, TGFBR2, CCNG1, DAZAP2,
NRN1, YIPF5, FHL1, TMEM230, AKR1B10, LMO2, DHRS2, EDN3, MAL, GASK1B, SERPINB8, MSX1, PIGP, FGF13, SCNN1A, IFI16, HSPD1, SELENOP, SOX11, TPM4, GGH, VLDLR, RBMS1, IL6ST, GYPC,
CD99, MEN1, ATP5F1C, AP1S2, CLCA4, SERPINA3, S100B, ATG5, CADM1, ABCA8, STMN2, TMEM100, SNAP25, CPVL, FZD6, HACD1, SERPINA5, SRSF1, DCHS1, RMND1, PRNP, CTSC, TSPAN7, ASCL1, S100A7,
CXCL12, MAGT1, MGAT4A, TAF9B, SFRP1, UQCRC2, RHOA, NHERF1, SCAMP1, CFI, ASAP1, PEG10, DMAC2L, GNAI1, CARHSP1, TACSTD2, HACD3, TSPAN6, S100A10, CLIC5, TARBP1, CDC42, ABCG2, RANBP9, MOCS2,
RNF130, PTGER4, TRAM1, EDNRB, TMEM255A, GAP43, TLR4, HBB, RNFT1, CCL14, BAALC, ARPC5, PEG3, LGALS3BP, FGF9, JPT1, TAC1, ELL2, GDE1, FOXG1, GSTA4, DCTN4, CAPZB, IFIT1, AGPS,
RPL26L1, SLC6A14, YIPF6, APEX1, ATF3, TANK, SLPI, SET, CRABP2, ARHGEF6, IFI44, LAMP3, MED6, ANXA1, CALCRL, TFPI, AK4, SELENOT, TSPAN31, ANXA2P2, MARCHF7, ODAM, PEX2, ABLIM1, KRCC1,
CD164, GEMIN2, STK17A, ID2, GUSBP3, IFNGR1, ALDH1A2, TFDP1, CGRRF1, DCBLD2, APOA1, HSP90AA1, TGFBR3, CLEC2D, CD59, TENT5A, PRDX2, EPAS1, COMMD10, ABCB1, MDH1, B3GALNT1, CHRDL1, CD200, RPP14,
HPD, ACTB, AOX1, MAN1A1, GPX3, KLF6, SST, TM4SF1, RNASET2, SELL, BCL6, FZD3, CAPRIN1, HSP90AB1, BCAT1, B3GNT2, PCSK1, FLRT3, RNF14, IL10RB, SLC35G2, ID4, MECOM, CES1, ID3,
EMP1, HEY1, ADAM10, CLDND1, NCOA4, EGFL6, PHLDA1, SPARCL1, ATAD2, PMP2, NR2F2, CAVIN2, FGG, HIPK3, PITX1, MAP3K2, ZMYND11, EIF5, RPP40, NPY1R, CRK, SGCE, MFAP4, LCP1, RET,
DHRS9, CANX, REEP5, SPTSSA, PRMT1, RHOBTB3, KHDRBS3, MEOX2, GPM6A, CLEC2B, DLAT, LEPROT, NCK1, XPO7, CSRP3, HTR2B, MRPL42, KLF4, CEACAM1, ARL6IP5, STOM, DDX11, ADPRM, CETN2, RSL1D1
